Organism: Homo sapiens
Source: Enrichr library LINCS L1000 Chem Pert
Set type: genes differentially expressed after treatment with a drug or compound
Resource: https://clue.io/

Up-regulated or higher (164):
GHR, CFH, ACOX1, LIMCH1, GSC2, DBH, PTK2B, DICER1, OGFRL1, KRAS, SPP1, DCTD, FYN, NOP14-AS1, IGFBP1, CACNA1D, LAMP2, BHMT2, BEST2, COL1A1, TCP10L3, GALR2, GRM1, ULK2, ECEL1,
ITGB4, PKP3, ETV2, CASQ2, CAPN1, MIA2, ALDH7A1, CLPX, GRK6, CEP68, ADCYAP1, DR1, SLC14A2, RIPOR1, RELB, CHERP, FBXO24, PGM1, PPP1R3D, NTRK2, HAB1, ARHGEF18, FCGR2C, RASA1, NOX4,
APOC4, DLGAP1, FSHB, SLC17A7, TBC1D9B, CDK13, PLS1, EN2, AKR1C3, CRYGC, LIN7A, CEP85, BAP1, DMWD, LMX1B, KCNF1, CRH, DTX2, PRPF18, APBA1, CALU, ZNF813, DPM2, ADAM23, PNP,
APBB2, VCAM1, MEAK7, APOE, CYP2A7, DMTN, NAXD, LOC145678, DKFZP434A062, CCDC144A, ANGEL2, CCNA1, TCF20, PPP2R3B, BIN3, CTNNA1, CHRD, DAPK1, BCL7C, ABCC3, DDX52, CPNE6, ENSA, CDKN2D, NPTN,
CNPPD1, COPS7B, KDM6A, GNAI3, MARF1, ANGPTL2, TEAD3, OPRPN, RMC1, EI24, LIG3, B9D2, NOTCH1, DHRS12, ZNF816, PACC1, BAX, ANGPT2, KRT5, ARIH1, KAT8, CCNA2, PROM1, NBR1, HOMER2,
AKR1C2, NSG2, GMFB, CHD5, TDRD3, ZWINT, PATJ, TIMP2, CLU, PAX8, CDK10, GUCY1B2, C1orf35, RAB3GAP2, KAT2B, PPP6R1, WWC2, PTMA, DST, FSHR, CD58, MEIS3P1, CTSS, LHCGR, NEU2,
C2CD2L, EPOR, ZNF492, DSG2, CA12, APOOL, KAZN, CRYGB, FZR1, HLA-F-AS1, ABR, CCND2, PTPN12, COPS8

Down-regulated or lower (158):
AARSD1, AASDHPPT, ACO2, ACTL6B, ACTN4, ACTR5, ADCY1, ADD3, ADGRE3, AFF1, AGK, AKAP13, ALDOC, AMD1, ANKRD55, AP1M2, ARAP2, ARHGAP25, ARHGAP35, ARID4B, ASAH1, ASMT, ATP2A3, ATP2C1, ATP5MG,
ATP6V1D, ATP9A, B3GALT1, B3GNT1, BLCAP, BLK, CACNG2, CADM4, CALR, CALY, CAPZB, CASP10, CCDC93, CCHCR1, CCNT2, CD207, CD3G, CD4, CDC14A, CENPN, CEP57, CHD3, CLCA1, CLEC4M, COA1,
COL19A1, COPB2, CROCC, CRYBB1, CRYZ, CSNK2A1, CYP1A1, DAXX, DBP, DEGS1, DIMT1, DMAC2L, DNAH17, DNAJA2, DNAJC4, DSCC1, DSP, DUS1L, EBP, EFCAB14, EIF4A1, ELK4, EPS8L3, ERAP1, EVX1,
FAM13A, FBLN2, FBRS, FBXO11, FERMT2, FGFR2, FKBP1A, FKBP4, FRZB, FUBP1, FXR2, FZD1, GCNT1, GFI1B, GNG11, GNPAT, GPR161, GPR65, GTF2H5, HEMK1, HFE, HLA-DMA, HLA-DRA, HLF, HLTF,
HMG20B, IFNA2, JMJD6, JPT2, LINC01565, LYRM1, ME2, MNAT1, MSH6, NALF2, NCK2, NPAS2, NUSAP1, NVL, OXCT1, PCM1, PHGDH, PIGB, POLR1HASP, POP4, PUM2, RFX5, RPN1, S100A13, SHB,
SLC25A46, SMNDC1, STAT5B, TAF6, TCERG1, TLN2, TMCO1, TOP2A, TPI1, TRAPPC6A, UBE2L6, USP14, UTP25, WIPF2, ZC2HC1C, ZNF589, ZNF783, ZNF79, ZNF839, ZNF84, ZNF93, ZNHIT1, ZNHIT2, ZNHIT3, ZNHIT6,
ZNRF4, ZP2, ZPBP, ZRSR2, ZSCAN12, ZSCAN16, ZYX, ZZEF1

Gene list: CPD002 MCF7 24H-trichostatin a-10.0
